Organism: Homo sapiens
Source: Enrichr library LINCS L1000 Chem Pert
Set type: genes differentially expressed after treatment with a drug or compound
Resource: https://clue.io/

Up-regulated or higher (27):
SLC27A3, IL27RA, DYNC2LI1, TFDP1, SYNRG, IDH2, DKFZP434A062, PIK3R3, COCH, ASRGL1, CYP2D6, CDH3, ADH5, C2CD5, JUN, APPBP2, PSME2, HSD17B11, PRAF2, NR3C1, IGF1R, CMAS, GRIN1, CDC42BPA, RBM6,
CCL25, PRAMEF11

Down-regulated or lower (10):
ARSD, BZW1, CRB1, HHLA1, HLA-DMA, HOMER2, HSPH1, MELK, RFX5, SMNDC1

Gene set: CPC006 A375 6H-bms-754807-10.0
